CPC006 SW480 6H-curcubitacin i-10.0
Homo sapiens, Enrichr library LINCS L1000 Chem Pert

Set type: genes differentially expressed after treatment with a drug or compound
Resource: https://clue.io/

Up-regulated or higher (60):
- FBXL12 (F-box and leucine rich repeat protein 12)
- GPR107 (G protein-coupled receptor 107)
- PRCP (prolylcarboxypeptidase)
- CDADC1 (cytidine and dCMP deaminase domain containing 1)
- PKLR (pyruvate kinase L/R)
- EPB41L1 (erythrocyte membrane protein band 4.1 like 1)
- ACTG1 (actin gamma 1)
- CDH3 (cadherin 3)
- PTPN22 (protein tyrosine phosphatase non-receptor type 22)
- CYLD (CYLD lysine 63 deubiquitinase)
- CHD8 (chromodomain helicase DNA binding protein 8)
- ID3 (inhibitor of DNA binding 3)
- UTP14A (UTP14A small subunit processome component)
- CA14 (carbonic anhydrase 14)
- COPZ2 (coat protein complex I subunit zeta 2)
- HACL2 (2-hydroxyacyl-CoA lyase 2)
- CCL25 (C-C motif chemokine ligand 25)
- C11orf71 (chromosome 11 open reading frame 71)
- TSPAN6 (tetraspanin 6)
- ASRGL1 (asparaginase and isoaspartyl peptidase 1)
- SOX11 (SRY-box transcription factor 11)
- UBQLN2 (ubiquilin 2)
- NPHP4 (nephrocystin 4)
- CYB561 (cytochrome b561)
- RFC2 (replication factor C subunit 2)
- POU5F1P4 (POU class 5 homeobox 1 pseudogene 4)
- TCF3 (transcription factor 3)
- CCDC59 (coiled-coil domain containing 59)
- ENPP1 (ectonucleotide pyrophosphatase/phosphodiesterase 1)
- TRIM13 (tripartite motif containing 13)
- EI24 (EI24 autophagy associated transmembrane protein)
- CACNG5 (calcium voltage-gated channel auxiliary subunit gamma 5)
- ESR1 (estrogen receptor 1)
- ID4 (inhibitor of DNA binding 4)
- ERBIN (erbb2 interacting protein)
- CILP (cartilage intermediate layer protein)
- FRZB (frizzled related protein)
- BIRC5 (baculoviral IAP repeat containing 5)
- SLC27A3 (solute carrier family 27 member 3)
- CDC14B (cell division cycle 14B)
- PTK2B (protein tyrosine kinase 2 beta)
- BCLAF1 (BCL2 associated transcription factor 1)
- BAP1 (BRCA1 associated deubiquitinase 1)
- APMAP (adipocyte plasma membrane associated protein)
- RRP1B (ribosomal RNA processing 1B)
- ATP2B3 (ATPase plasma membrane Ca2+ transporting 3)
- LAP3 (leucine aminopeptidase 3)
- CD44 (CD44 molecule (IN blood group))
- COL2A1 (collagen type II alpha 1 chain)
- CARMIL1 (capping protein regulator and myosin 1 linker 1)
- BEX4 (brain expressed X-linked 4)
- CAPN10 (calpain 10)
- NPBWR2 (neuropeptides B and W receptor 2)
- HNF4G (hepatocyte nuclear factor 4 gamma)
- TBP (TATA-box binding protein)
- ABCA5 (ATP binding cassette subfamily A member 5)
- ADH5 (alcohol dehydrogenase 5 (class III), chi polypeptide)
- ABCA1 (ATP binding cassette subfamily A member 1)
- EIF2S2 (eukaryotic translation initiation factor 2 subunit beta)
- GUF1 (GTP binding elongation factor GUF1)

Down-regulated or lower (42):
DFFB, BLNK, ADD3, AP3S2, ASMT, LINC01565, PPP1R12B, CRB1, ACVR1B, BLOC1S1, CYP2A6, HESX1, ATP9A, SGF29, APOE, DICER1, APBB2, BTBD7, BAD, SBSPON, ATP6V1E1, DOCK9, ARHGEF6, ATP6V1D, ATG12,
CPNE6, RECK, DDX17, ATP6V0E1, DMPK, ADAM28, COPB2, ATXN7L1, ABHD2, C10orf95, NPM1, FOXD2, PTPRF, FPGS, APOF, FGFR3, DEPDC5
